Perturbed factor: ETV5 (DataSet_01_304)
Organism: Homo sapiens
Source: KnockTF
Method: differential expression after knockdown or knockout of a transcription factor or cofactor; direction is not given

Most changed genes, in the source's order (500):
SERPINB2, IL1A, LCP1, GJB2, PDGFD, MMP13, STC1, EFNB2, CXCL10, TAGLN3, CXCL8, CXCL5, SLC16A6, VGF, MIR503, F13A1, RASL12, MX1, TDO2, CCL7, BMP2, CCL8, ACP3, IGF2BP3, CDCP1,
MIR125B1, MIR21, IFIT3, RRAGD, JAM2, ST3GAL6, IRAK2, RHOU, CXCL2, CITED4, TAC1, MMP1, ARG2, TACSTD2, GPAT3, IL1B, GLDN, PSEN2, VAMP3, SLC16A9, SLC6A6, CXADR, FOXQ1, FCMR, ABCA4,
RASSF7, OAS1, NTSR1, MAP7, GLDC, H19, SIPA1L2, MLPH, SP140, NAMPT, BEX2, ISG15, GCNT3, CCDC85A, RSAD2, POSTN, IFIT1, NRROS, FPR1, IL1RN, CLIC6, GPR68, SERPINI1, CYP26B1, LGR4,
PRG4, PLEK2, S100A1, PSG9, TAF8, PECAM1, S1PR3, ETV4, CNIH3, ZNF467, KYNU, USP18, VEGFD, HAS1, PLXDC1, OCIAD2, TEKT3, CDS1, PTX3, CCN3, PTPRE, NEU1, GK, ZNF177, OLFML2A,
GOLGA8A, RMDN1, SPP1, PLSCR1, LINC00312, PHLDA1, IFI44L, PTHLH, SNORD114-3, PDK3, AMT, TFAP2C, NKD1, NMB, TNFSF10, ETS2, CXCL1, MAMDC2, BDKRB1, MAPK13, STX3, MX2, SCARNA9, PTGES, LMOD3,
KCNQ1OT1, HELZ2, GALNT18, IFIH1, TMEM233, ITPKA, CFD, ACP5, PABPC1, OMD, FBXL14, DNAH1, MGP, PTGS2, TGOLN2, SLC43A3, FAM180A, SLC23A3, DUSP19, PCGF3, ISG20, GDF10, MCM2, IL36B, APOE,
DEPTOR, DUSP5, PRSS23, RNASEH2B, HAPLN1, CCDC80, CA12, CMKLR2, C3AR1, C1QTNF5, ZNF91, FAM161B, GALNT15, OSBP2, LOC646324, PHLDA2, NUDT14, RAB33B, MEGF6, TNFSF13B, SSTR2, LOC143666, SIX1, TIMP3, ARSI,
ETV5, UAP1L1, GPC4, TUBA4A, TNNC1, GEM, CLIC3, TRAPPC3L, CDH15, WDR27, PGGHG, MMP14, ITGA2, CSF3, COL22A1, SLC45A3, SULF2, RNF144B, ADGRE2, LONRF1, CENPP, OAS3, HSPB7, TNFAIP3, IFI27,
CCDC149, PPL, SNX8, ZKSCAN1, TIPE3, ZC3H12A, RIPOR3, CSPG4, ESPNL, GPRC5C, BLM, SH3PXD2B, MMD, NCOA2, MIR1914, KAZALD1, ZNF404, MFAP5, BFSP1, DUSP6, SIT1, ADCY1, CACNA1H, GPR3, ABHD4,
RARRES2, APOBEC3B, ABRAXAS1, ADAT3, MMP11, ZNF135, CEMIP2, CDC50B, PCP4, EBP, TNFRSF1B, NEK7, PRSS35, TRAF3, GTF2IRD2, ITGB3, CA5B, TMEM91, NIPSNAP1, IL11, CCDC146, AURKB, PDE1A, ZNF287, CD1C,
HMOX1, MIRLET7I, BMS1P1, NOMO3, EDIL3, STAC, FZD8, MFSD6, FXYD6, NELFCD, SGIP1, SNX10, UBALD2, PEAR1, LRIG1, PSKH1, GLI1, SLC25A35, RELL2, GAL, LIMCH1, SHC3, FBN2, DAB2, PDLIM4,
FAM107B, N4BP2, NSG2, CMPK2, KIRREL1, NRBP2, HK2, DNER, HAPLN3, SHROOM4, CENPM, SPC25, WNT2, ULBP2, PAQR5, OR2C3, TRAF2, STARD10, FIBIN, HSD11B1, AGBL5, RELB, AP3M1, SMAD9, SEMA7A,
CHAC1, GMIP, LOC728323, IL6, HSPA6, RAB1B, FBXL21P, RAP1GAP, CIDEB, CD82, PTGFR, MEG3, SNORA14B, FABP4, ADH1A, ETV1, PIK3CD, SLIT3, PRSS3, PLAUR, TAF7, TUBB2B, GNB4, SNORD31, SOD2,
POLQ, SETD6, CLDN23, KIFC1, PPP1R3C, LOC100128288, PID1, DDAH1, MMP10, AFAP1L1, PLA2G15, NR1D2, KCTD14, ADAMTS4, MIR221, ASF1B, MN1, TMEM26, SLC35F4, ZDHHC13, PFN4, TIPE1, SRGAP1, PBK, TLNRD1,
TET1, NOVA1, MAGED4, CITED2, PIP4P1, KLHL21, NFAT5, PDGFC, SLC22A23, KLHL28, ISM1, AHNAK2, CELSR3, SLC71A3P, LOC155060, AIDA, NKAIN2, HEMK1, PODNL1, SOX15, HBEGF, BCL2L12, EGR1, PTTG3P, IFI44,
PPP1R14C, IKBKE, ALOX5AP, NAV1, CENPU, SARM1, SAV1, LOC404266, HIF1A, PDCD1LG2, TOR2A, TCEA3, GDF15, PGF, MATN2, HAUS8, MDM4, MIR503HG, BLZF1, IFITM1, PIP5KL1, MMP9, LIN7A, TSPAN13, CCL1,
ENTHD1, MIR199A1, GSDMB, NIBAN1, SPIN1, TNFRSF10D, ZC2HC1C, CDH10, AMDHD2, HCP5, PPIL1, LOXL4, CDT1, NEMF, MIER3, HSPB2, HOXC5, BTG2, CCL11, EPS8, COQ4, STAG3L3, PTPRG, ACTN3, PECR,
SNORA80A, ATP6V1G2, STX1A, MEG8, CEL, IRF7, TRIM59, GINS4, TMPRSS11B, ZNF594, IFIT2, RAB38, POLE2, KLHL3, FKBP14, DTX3L, CDC25C, PRIM2, STAG3L2, FNDC5, SAR1A, GINS3, LOC644242, MTPN, SLC35B4,
LEF1, FEN1, GPR84, ARHGAP22, ABHD5, ABHD3, THTPA, SPHAR, RHEBL1, EDNRA, SYNDIG1, ZNF347, SHROOM3, ZNF662, ARHGAP28, LOC389765, TNF, SGO1, TNFSF4, ADRA2A, LOC401588, IRX6, RBM47, SNORA13, PTGER4,
HSPA7, COL10A1, LYPLA2, GINS2, JAKMIP3, GALNT3, RNF212, LGALS4, USP42, ELOVL5, TMEM17, TGFB2, UBE2T, GLA, MYH3, SGCG, GLIPR1, PDLIM3, TP53I3, ASB16, TWF1, PPID, LOC642852, NOTUM, NEXN
